A549 MK-0752 10NM 24H
Homo sapiens, Enrichr library Sciplex Drug Perturbation Signatures 2025

Set type: genes differentially expressed after treatment with a drug or compound
Resource: https://jaspar.elixir.no/

Up-regulated or higher (500):
ABCC1, ABCF2, ABHD12, ABHD2, ABHD3, ABL1, ABTB3, ACACA, ACOT9, ACSL4, ACVR1, AFDN, AGFG1, AGPAT3, AGR2, AGTPBP1, AK1, AKAP13, AKR1B1, AKR1B10, AKR1C1, AKR1C2, AKR1C3, ALDH1A1, ALDH3A1,
AMBRA1, ANKLE2, ANKRD17, ANKRD28, ANXA1, ANXA2, AP1S3, AP3B1, APBB2, AREG, ARHGAP24, ARHGAP35, ARHGDIA, ARHGEF12, ARID1B, ARL4C, ARMH3, ARPC5, ARPP19, ATAD5, ATG5, ATG9A, ATL3, ATP1B1, ATP2B1,
ATP6V0D1, AUP1, BASP1, BAZ1A, BAZ2A, BAZ2B, BFAR, BRCA1, BRIP1, CAMKMT, CANX, CAP1, CAPN2, CARHSP1, CARMIL1, CAVIN1, CBR1, CCDC150, CCNY, CCT3, CCT5, CCT7, CD151, CD81, CDC42,
CDK6, CEACAM5, CEACAM6, CELF1, CENPP, CEP128, CEP250, CFAP36, CFAP44, CHCHD3, CHD3, CHD8, CHFR, CHN1, CHORDC1, CHST3, CINP, CLIP4, CLTB, CLTC, CLU, CNN2, COLGALT1, COX4I1, COX8A,
CPLANE1, CPLX2, CPNE8, CPT1A, CST1, CST3, CUL5, CXCL5, CXXC5, DCAF7, DCBLD2, DCTPP1, DDX1, DDX23, DHCR7, DHX36, DHX9, DIAPH1, DIP2B, DLGAP3, DNAJC1, DNM2, DOCK5, DPP8, DSCAM,
DSN1, DST, DYNLRB1, ECPAS, EGFR, EIF2S1, EIF3E, EIF3I, EIF4B, EIF4G1, EIF5B, ELF3, ELL2, ELOVL6, EMC10, EMC4, EMSY, ENO1, EPAS1, EPB41L1, EPHX1, EPN2, ERC1, ERC2, ERGIC2,
ERH, ETFA, EXOC4, EXOC6B, FADS2, FAM107B, FAM120C, FAM193A, FASN, FBXO22, FBXO46, FKBP10, FLNA, FOXO1, FOXRED2, FTH1, FTL, GALNT15, GALNT2, GAPDH, GATAD2A, GCLC, GEN1, GLYR1, GNAQ,
GNPDA1, GOLPH3L, GOSR1, GPC1, GPHN, GPR157, GPR75-ASB3, GPRC5A, GPX2, GRB2, GSPT1, GTF3C2, H4C3, HCFC1, HEATR1, HEATR5A, HECW1, HGD, HMGA1, HMGN1, HNRNPU, HPCAL1, HSD17B12, HSP90AA1, HSP90B1,
HSPB1, HSPH1, IDE, IDH3B, IFFO2, IL10RB, IL13RA1, IMMT, INF2, INPP5A, IQGAP2, IRAK2, ITFG1, ITM2B, JAK1, JARID2, KAT6A, KDM6A, KIAA1549, KIDINS220, KIF18A, KIF2A, KIF3C, KNOP1, KRT18,
KRT7, KRT8, KRT81, LASP1, LDHB, LETM1, LMAN2, LOC112694756, LRIF1, LRRC58, LRRK2, LTAP1, MAFG, MAML2, MAP7, MAPKAP1, MAST2, MCPH1, MED27, MEGF9, MELK, METTL2A, MGST1, MGST3, MKI67,
MLLT3, MRPL13, MRPS18B, MSH3, MTCL2, MTMR12, MUSK, MYCBP2, MYO1E, MYO9A, MYOF, NAA25, NAGLU, NARS2, NCAPD2, NCOA4, NDRG3, NEDD4L, NEO1, NFIA, NFIB, NFKBIB, NHSL1, NIN, NKRF,
NME1, NOP56, NQO1, NRCAM, NRDC, NRIP1, NSD2, NUBPL, NUCB1, NUCKS1, NUDC, NUDT5, NUP98, OLA1, OSBPL10, OSBPL3, PALB2, PAPOLG, PAWR, PCGF6, PCLAF, PCNA, PCYOX1, PDSS2, PDZD8,
PFDN5, PHB2, PHF14, PHF19, PHGDH, PITPNB, PKM, PLAAT3, PLEKHB2, PLOD1, PLP2, PNN, POGZ, POLE2, POLR1B, POLR1G, POLR2L, POMP, POTEF, POU2F1, PPDPF, PPIB, PPP1CA, PPP3CA, PPP4R3B,
PRDX1, PRDX5, PRELID1, PRKD1, PRR12, PRRC2B, PRRC2C, PSMA1, PSMB7, PSMC4, PSMD1, PSMD11, PSMD14, PSMD8, PSME4, PTGES2, PTGR1, PTGS2, PTRH2, RAB10, RABL6, RACK1, RAD23A, RBBP5, RBFOX2,
RBL1, RBM6, RC3H1, RCOR3, RICTOR, RNF111, RNF216, RNF24, RNF43, RPL12, RPL13A, RPL37A, RPL39, RPL5, RPL8, RPLP1, RPS10, RPS2, RPS29, RPS6, RPS8, RSL24D1, RTN3, S100A10, S100A4,
S100A6, SAMD5, SCD, SDC1, SEC22A, SELENOI, SEMA4B, SEPTIN7, SET, SETD5, SFSWAP, SFT2D2, SH3KBP1, SH3RF2, SIRT2, SLC12A2, SLC25A13, SLC25A2, SLC2A13, SLC2A6, SLC30A9, SLC35B4, SLC39A14, SLC75A1, SLC7A5,
SMC6, SMYD4, SNRPA, SNRPB, SON, SPAST, SPIDR, SPPL3, SPTBN1, SQLE, SREBF2, SRGAP2B, SRP14, SRPK1, SRSF11, SRSF3, SRSF9, SSR4, STAT3, STIM1, SUPT16H, SUPT5H, SYT1, TACC2, TALDO1,
TAPBP, TAPT1, TASOR2, TASP1, TBC1D14, TBC1D20, TBC1D5, TET1, TFG, TGOLN2, TIAL1, TKT, TLE1, TM4SF18, TM4SF20, TM9SF3, TMEM123, TMEM59, TOB1, TPI1, TPX2, TRA2B, TRIM16, TRIM28, TRIM44,
TRIM56, TRIP4, TUBB, TUFM, UBAP1, UBASH3B, UBC, UBE2G1, UBE2I, UBE2O, UBL4A, UBN1, UBR2, UBR4, UBTF, UGDH, USP1, USP34, USP39, USP40, USP54, USP9X, UTP14C, UTP25, VDAC1,
VEZT, VPS13A, VPS29, VPS53, VPS72, VWA8, WDR59, WWTR1, XPO4, YWHAB, ZBTB1, ZBTB38, ZC3H18, ZCCHC7, ZDHHC20, ZFAND3, ZFHX3, ZFYVE9, ZMIZ1, ZMYND8, ZNF106, ZNF217, ZNF367, ZNF518A, ZNF668

Down-regulated or lower (500):
TMEM120B, PPM1H, JMJD1C, CYP24A1, RGS3, CNTNAP3, CRK, CACNA1D, YY1, CALD1, STRN3, CYSTM1, ARHGEF28, PHYKPL, PPP4R3A, ACTG1, TFPI, SIK2, FBXO42, TM4SF1, UBE2D2, RBM33, TXNDC11, RALGAPA1, SLTM,
EXOC6, ZNF618, STX8, CRACD, FGA, FUS, PTP4A1, ANKRD30A, FBXL20, IGFBP4, ACLY, SMURF1, FILIP1, BLTP2, PDE4D, SEC13, PPP1R9A, AXL, PLAUR, VCL, SGMS1, ACTN4, UNC13B, TTC17, ZNF33A,
IGF1R, PHACTR4, ZNF609, TTC28, MAP3K14, WWC1, RFX2, ZNF827, CA12, OGA, PLS1, ALCAM, FN1, PTPRG, IMMP2L, ADAM10, PAN3, CNNM2, MUC5AC, KYNU, PPIP5K2, PSD3, LRRFIP2, FOXP1, BABAM2,
TBC1D8, LEPROT, FBXO28, HDAC8, UBR1, FOSL1, THUMPD2, TLN2, TMOD3, CCDC57, SCFD1, WSB1, ALDH2, FBL, SEPTIN6, MPRIP, SLC6A4, TCP11L1, STX1A, STX5, SHARPIN, RCOR1, SMAD3, RAP1B, SIL1,
FAM168B, RBBP8, PRKAR1B, VCAN, STAT6, AKAP12, CDK13, WWOX, PECR, SCN8A, PCDHB16, THRB, ASH1L, CUX1, NCOA3, MAN1A2, RHPN2, BAIAP2L1, HERC4, CP, APP, TENM3, KIF13A, TTC3, BICC1,
CBFB, ICE2, MRTFA, LGALS12, TP63, FRYL, NDUFAF2, BICDL1, THOC2, PER2, RALGAPB, PPP1R12B, PATJ, ARID2, PUM1, RANBP17, GAREM1, IPO7, NFE2L2, FAM13A, ZNF407, STK24, ZMYM2, ATP2A2, SOS2,
PUS7, ST6GAL2, AFAP1, GNAL, SEPTIN9, ZNF638, PARD3B, NOP58, KLF6, JPT1, DOCK1, LDLRAD4, CTBP2, SCAPER, ANK3, ZBTB20, NTMT1, SIPA1L3, NFX1, NKTR, MDM2, TCF7L2, SMAD2, SRGAP1, NR3C1,
SBF2, PTPRM, LSM14A, SSH2, BTRC, CDS2, YWHAZ, RBM39, NRP1, SUPT3H, LPCAT3, PLS3, TNKS, MAML3, NF1, CMTM8, ELMO1, SERINC5, LATS2, AUTS2, TLK1, CLIP1, SPAG9, ADD3, COP1,
ASPH, TMPRSS4, RPS6KA3, SPG11, DIAPH2, RAB1A, LAPTM4B, DHRS3, ENOSF1, APOOL, QRICH1, ARIH1, EEF1D, MALT1, FPGS, PCDH9, MSI2, DSTN, ABCC3, SLC23A1, PTGES3, CTNNA1, RNF145, SLC7A6, RALGPS2,
LARP4, DENND4A, PPCDC, GDNF, CSGALNACT1, NTN4, ITGB5, ETF1, ACSL3, NINL, ACAD10, USP8, RC3H2, MMS19, PDE3A, SFMBT2, TNRC6B, PDE8B, PDE8A, DNM1, UVRAG, VPS13C, KDM4C, LMTK2, TAF1,
FNBP1, KMT5B, PHIP, COL5A2, PAPSS2, MYO10, KIAA0319, DENND5B, MVP, PLEKHA6, MLPH, UBE2R2, MAGI2, NDUFS1, RIN2, MTA3, AREL1, KLF5, CDC42BPA, ACER3, SLC2A3, SLC7A11, SHPRH, SMYD3, DICER1,
MEF2A, HNRNPD, RPN2, EHBP1, ACTN1, RAD51D, TRIO, THSD4, SINHCAF, PTPN12, SKP1, R3HDM1, BCAS3, PIK3C2A, DSG2, USP22, RAI14, RPS6KB1, SVIL, ZNF652, ADNP, KCNT2, LRP8, SLA2, CSTPP1,
LRBA, EML4, RIC8B, TNFRSF1A, GNB5, TRAM1, DNAAF9, RDX, CCT4, KCTD1, FHIT, FNDC3B, HLA-E, RBFOX3, GSR, MICAL3, CRTC1, SESTD1, RASAL2, PRC1, ZER1, CSNK2A2, ASXL1, PLCB4, RPL15,
LUC7L3, LRCH1, KANK1, REV3L, PPP4R2, CDK19, SMARCC1, DENND1A, BMPR1B, ACTR2, FCHSD2, HM13, LRPPRC, TRAF5, APTX, REL, DCDC2, NUMB, GLIS3, PRKCE, CD109, DNAJC7, PSMF1, YWHAQ, IFT81,
BIRC6, ST3GAL3, PHLPP2, FOCAD, KLHL24, SREBF1, NEK9, PHF21A, ADAMTS10, MYO1B, SEC23IP, SEC23A, SUMF1, FAM20B, SGCE, HACD2, DDX42, ARFGEF1, POM121C, MTUS1, BCR, SEC11A, GCC2, RPS11, CD55,
PAFAH1B1, AGO2, SYMPK, WDFY1, METTL16, ZNF644, VMP1, WRN, GFPT1, PSME3IP1, GPCPD1, ATXN2, PAPPA, KPNA3, NTRK3, SNAP25, CAPZB, FNDC3A, CDR2, TAOK1, SCMH1, ARHGAP26, C2CD3, PDE4B, TRPC4AP,
SLMAP, NUP107, ZNF331, YIPF4, FA2H, NMRAL1, ATG7, PTEN, DHDDS, HOOK3, AAGAB, CDKL5, POLR1A, N4BP2L2, GON4L, TFCP2, UBE2B, MORF4L1, TRIM33, NRG1, RAP1GAP2, AFF1, FGD6, SEMA3C, SLC38A1,
FARS2, NOSTRIN, IDH1, GNPTAB, XPO1, RSRP1, TARS1, PTPRF, MYO1D, CRIM1, NBAS, RHEB, PDXDC1, MTHFD1L, APPBP2, FZR1, SNRNP70, ATP1B3, SUCLG2, PDE10A, LAMB1, ZSWIM6, COL26A1, MGLL, MPP3,
LIMD1, WDR11, ERBIN, KDM3B, PUM2, MAP2K4, IGFBP3, RPL3, BRI3BP, ANKRD44, ITSN2, PPP2R5E, MTFMT, MUC5B, PARP4, UBAP2, EIF3K, BBX, SHANK2, MAGT1, ZZEF1, RNASE12, NBEA, RNASE1, P4HB,
CREM, SUMF2, TRIM37, TCF12, LEO1, KDM2A, GPATCH8, DHX57, LGALS3BP, CLCN3, PRKCSH, ANXA4, PITPNC1, LARP4B, HIP1, DNAJC5, REPS1, ZFAND6, SMG6, SLC22A3, TGFB1, ARF4, ATE1, WWP1, URI1
